Organism: Mus musculus
Source: Enrichr library TF Perturbations Followed by Expression
Set type: genes differentially expressed after knockdown, knockout, mutation or overexpression of the named gene
Resource: http://www.ncbi.nlm.nih.gov/geo/

Up-regulated or higher (271):
Abcc3, Acot9, Actg1, Adamts1, Aimp2, Ajuba, Aldh1a3, Alpl, Anp32b, Anxa3, Aoc1, Aqp5, Armcx2, Arrdc4, Asns, Atf3, Atf4, Atf5, Atp13a3, Atp1b3, Atp5f1b, Bach2, Barx2, Basp1, Btbd19,
Btg2, C1qbp, C3, Calm1, Calr, Cavin2, Ccn1, Ccn2, Cct5, Cct6a, Cd14, Cdc42ep3, Cdhr1, Cdk5rap1, Cdkn1a, Ceacam1, Chac1, Clca2, Cldn23, Cldn4, Cldn7, Clic4, Clic6, Clu, Col6a3,
Cp, Crispld2, Csf3, Csrp1, Ctdspl, Ctns, Ctps1, Ctr9, Cxcl1, Cxcl16, Cyp1b1, Cytip, Ddit4, Ddx39a, Depdc7, Dmbt1, Dmkn, Dnaja1, Dnajb1, Dnmt1, Dusp1, Dusp5, Dusp8, Edn1, Egln3,
Egr1, Ehd1, Eno1, Epgn, Ephx1, Esyt3, F2rl1, F3, Fabp5, Fam107b, Fam167a, Fam3c, Fbl, Fgd6, Fhl2, Flna, Frmd6, Fxyd3, Fxyd6, Gadd45a, Gadd45g, Galnt15, Gar1, Gars1, Gng12,
Gpd2, Gprc5a, Gpx3, Gsn, H1f2, Hbegf, Hif1a, Hilpda, Hmgcs1, Hsp90b1, Hspa1a, Hspa1b, Hspa5, Hspb1, Hspd1, Hsph1, Iars1, Icam1, Idi1, Ido1, Ier3, Iffo2, Ifngr1, Ifrd1, Il5,
Insig1, Irf2, Irs1, Isyna1, Itgb8, Kcnn4, Klf6, Klf7, Krt18, Krt7, Krt8, Krt80, Lad1, Lcmt1, Lcn2, Ldha, Lgals7, Lgi4, Lhfpl6, Lif, Lrg1, Lrrc59, Lrrc8d, Luc7l3, Lypd3,
Macc1, Mafk, Manf, Map3k1, Map3k5, Marcksl1, Mars1, Mboat1, Memo1, Mogs, Morc4, Morf4l2, Mrps18b, Mthfd2, Muc13, Myb, Mybbp1a, Nars1, Neat1, Nfkbia, Ngf, Niban2, Nipal2, Nme1, Nme2,
Noct, Nop56, Nop58, Notch1, Nucb2, Nucleolin, Ogfrl1, Olfm4, Osbpl3, Otud1, Oxtr, Padi2, Padi4, Pard6b, Pcbp1, Pcna, Pcp4, Pdgfb, Pdlim4, Pgk1, Pkp1, Plaur, Plin2, Pls3, Plscr2,
Ppid, Prps1, Psat1, Pxdc1, Rab11fip5, Ran, Ranbp1, Rasd1, Rbm20, Rbms1, Rexo2, Rhob, Rhov, Zfp36, Rnf19a, Rpn1, S100a10, S100a14, S100a16, Sbsn, Serpinb5, Sfn, Slc3a2, Slc45a3, Slc5a5,
Slc5a8, Slc7a1, Slc7a5, Xdh, Spint1, Spns2, Sprr1a, Srm, Srsf3, St14, Syn2, Tacstd2, Me1, Tcp1, Tgfb2, Tgm2, Thbs1, Tm4sf1, Tmbim1, Tmed3, Tmem147, Tmem154, Tmem86a, Tmprss11a, Tnfaip1,
Tnfrsf12a, Tnnc1, Tph1, Tpm4, Trib1, Trib3, Trim16, Tuba1a, Tubb2a, Tubb2b, Tuft1, Uchl3, Utp20, Wee1, Xbp1, Ybx3, Ywhah, Zc2hc1a, Znhit6, Zranb2, Zyx

Down-regulated or lower (261):
MT2A, Vim, Cox7a2l, Mcf2l, Prdx6, Col3a1, Hcfc1r1, Cdo1, Gpc1, Ndufa1, Wfdc2, Rdm1, Gltp, Irf2bp2, Capsl, Psmb9, Fcgrt, Fkbp9, Aplp2, Cd74, Srgn, Iah1, Pptc7, Phyh, Dgat2,
Sparc, Pir, Gsta4, Dag1, Bcl2l14, Fbn2, Cisd3, Ctse, Acot2, Klhl42, Fam25a, Jdp2, Tet2, Wfdc12, Ddt, Macroh2a2, Slc15a2, Gabrp, Foxa1, Prss22, Ptn, Sdc4, Elovl5, Pik3r3, Rmnd5a,
Prdx2, Tmem158, Hpn, Abcg1, Abca1, Trib2, Eif4b, Cldn6, Ndufc1, Gli3, Prex1, Atp6v0e2, Csn2, Pcyox1, Ndufv3, Ctnnbl1, Pbxip1, Slc30a4, Scnn1a, Coro2a, Rbms3, Ufc1, Arrdc3, Srp14, Tmem218,
Tlcd4, S100a13, Cdk17, Nrp1, Slc39a1, Trim17, Txnip, Muc16, Cep20, Abhd17c, Dtx3l, Parm1, Ano1, Hp, Smim3, Hdac11, Ube2g1, Dazap2, Tspan3, Dusp7, Dhrs3, Cnpy4, Dpt, Sorl1, Uqcc3,
Slc12a2, Tmcc2, Cdc50b, Tspan1, Hepacam2, Nrep, Gde1, Upk3a, Krt23, Psme2, Mims2, Pwwp3b, Gstk1, Tmem135, Higd2a, Upk2, Aqp1, Glmp, Fgb, Gata3, Kcnh1, Sumf1, Apod, Pam16, Acsf2,
Acot13, Col8a1, Cbr1, Ypel5, Scp2, Postn, Itih2, Tstd2, Gpat3, Cd164l2, Sdc2, Tmem50a, Prkaca, Wnt4, Lpcat3, Cdk1, Fxyd2, Sipa1l3, Spib, Tapbp, Mia, Alcam, Selenon, Lgals1, Prlr,
Lmtk2, Itpripl2, Clec2d, Ndufs2, Csn1s1, Stmn1, Zfand1, Usp2, Prkar2b, Acot1, Msrb1, Gbp2, Agtr1a, Glycam1, Grn, Itpkb, Eci2, Ffar4, Mien1, Cav1, MARC2, Hadh, Nr3c2, Gja1, Malat1,
Tnfsf11, Ndufb11, Galm, Birc5, Ly96, Fgfr2, Col4a5, Defb1, Pcmtd2, Dusp4, Fam120aos, Tfap2a, Fnip1, Dnpep, Sh3bgrl, Arl6ip1, Gstt2, Adamts4, Ifitm2, Tspan12, Laptm4a, H2ac25, Cited1, Lrrc40, Tnfsf10,
Glg1, Cmbl, Tmprss2, Gng10, Gstm2, Adamts15, Ell3, Rc3h1, Tcea3, Sfrp2, Psmb10, Cldn10, Cyb5a, Ramp3, Plgrkt, Slc44a3, NR1I4, Rida, Lsm14b, Abracl, Col1a1, Ube2c, Ldhb, Blvrb, Urod,
Pcnp, Rem2, Robo1, Crabp2, Cemip2, Ostm1, Sort1, Id2, Bnip3l, Sppl2a, Cxcl17, Dnajc12, Cadps2, Ccni, B2m, Hey1, Clip4, Mafb, Guk1, Slc35f3, Cops2, Slc25a23, Adgrg6, Adam10, Csrnp2,
Tle5, Ndufb10, Abhd14b, Ly75, Gatb, Ago1, Selenbp1, Rnf111, Ndufa6, H2bc21, Plaat3

Set: RUNX1 KO MOUSE GSE47375 CREEDSID GENE 2899
Study: GSE47375
